Organism: Homo sapiens
Source: Enrichr library LINCS L1000 Chem Pert
Set type: genes differentially expressed after treatment with a drug or compound
Resource: https://clue.io/

Up-regulated or higher (93):
SNAPC3 PPP6R1 KCNJ12 RENBP SNHG20 EIF4E NRXN2 MCAM ARHGEF10 FOXN3 PLCE1 NR0B1 ARF6 ODR4 WFDC8 PLXDC1 SLC22A1 FGA IL16 TDRD3 MRPL15 SPINK2 CTSS RPL31 ALDH1A3
ATRAID NR0B2 CACNA1I SPDL1 POLR2J TAF1A INKA2 PAX4 PRX NUCB1 SIKE1 SLC38A7 WT1 ART3 IMPG1 MEAK7 RAD50 BMP15 CHPF2 ERC2 NR4A1 SPPL2B ULK2 CEP104 PNP
ADA EXT1 HAVCR1 SLC29A1 IFNGR1 DTNB SRC BNIP3 PTPRO CCND2 SSTR3 NCKAP1 POLR3F NOX4 PLSCR2 DR1 SOD2 BEST2 BACH1 DTNA PRPF18 ARHGAP19 NOL7 MAP2K3 SH3BP5
IDS ACTL7A MVP RNASEH2A IDUA SQLE PARM1 OGFOD2 TPI1 GPSM3 PODXL KNL1 RABGAP1 APEH CPD LDHC ATP6V1E1 PLXNA1

Down-regulated or lower (148):
- EBP (EBP cholestenol delta-isomerase)
- PRB1 (proline rich protein BstNI subfamily 1)
- BRINP3 (BMP/retinoic acid inducible neural specific 3)
- CD8B (CD8 subunit beta)
- BMAL1 (basic helix-loop-helix ARNT like 1)
- FFAR2 (free fatty acid receptor 2)
- RAI14 (retinoic acid induced 14)
- LINC01558 (long intergenic non-protein coding RNA 1558)
- ANXA2P2 (annexin A2 pseudogene 2)
- FMO2 (flavin containing dimethylaniline monoxygenase 2)
- WIPF2 (WAS/WASL interacting protein family member 2)
- AASDHPPT (aminoadipate-semialdehyde dehydrogenase-phosphopantetheinyl transferase)
- CEP135 (centrosomal protein 135)
- ADAMTS9 (ADAM metallopeptidase with thrombospondin type 1 motif 9)
- HGFAC (HGF activator)
- NFE2L2 (NFE2 like bZIP transcription factor 2)
- MTCL1 (microtubule crosslinking factor 1)
- CDT1 (chromatin licensing and DNA replication factor 1)
- CEP83 (centrosomal protein 83)
- ANXA3 (annexin A3)
- AGL (amylo-alpha-1,6-glucosidase and 4-alpha-glucanotransferase)
- FBRS (fibrosin)
- ANXA2P1 (annexin A2 pseudogene 1)
- H3-3B (H3.3 histone B)
- FAM184A (family with sequence similarity 184 member A)
- PIP4K2B (phosphatidylinositol-5-phosphate 4-kinase type 2 beta)
- CIRBP (cold inducible RNA binding protein)
- ARHGAP35 (Rho GTPase activating protein 35)
- CSGALNACT2 (chondroitin sulfate N-acetylgalactosaminyltransferase 2)
- IMPDH1 (inosine monophosphate dehydrogenase 1)
- TPD52L2 (TPD52 like 2)
- COPS8 (COP9 signalosome subunit 8)
- OXA1L (OXA1L mitochondrial inner membrane insertase)
- FLNA (filamin A)
- GAPDH (glyceraldehyde-3-phosphate dehydrogenase)
- FLT1 (fms related receptor tyrosine kinase 1)
- DCAKD (dephospho-CoA kinase domain containing)
- CISD1 (CDGSH iron sulfur domain 1)
- DENND3 (DENN domain containing 3)
- WDR83OS (WD repeat domain 83 opposite strand)
- WASHC4 (WASH complex subunit 4)
- DLEC1 (DLEC1 cilia and flagella associated protein)
- ADAM22 (ADAM metallopeptidase domain 22)
- CTNNA1 (catenin alpha 1)
- ARIH2 (ariadne RBR E3 ubiquitin protein ligase 2)
- GTF3C2 (general transcription factor IIIC subunit 2)
- ZNF586 (zinc finger protein 586)
- MNAT1 (MNAT1 component of CDK activating kinase)
- LSR (lipolysis stimulated lipoprotein receptor)
- HADHB (hydroxyacyl-CoA dehydrogenase trifunctional multienzyme complex subunit beta)
- CCDC15 (coiled-coil domain containing 15)
- CCDC33 (coiled-coil domain containing 33)
- CALR (calreticulin)
- ADRB2 (adrenoceptor beta 2)
- ACTB (actin beta)
- ARHGEF18 (Rho/Rac guanine nucleotide exchange factor 18)
- ALOXE3 (arachidonate epidermal lipoxygenase 3)
- CCHCR1 (coiled-coil alpha-helical rod protein 1)
- HCG4 (HLA complex group 4)
- ADM (adrenomedullin)
- LAGE3 (L antigen family member 3)
- GFI1B (growth factor independent 1B transcriptional repressor)
- CASP2 (caspase 2)
- CASP3 (caspase 3)
- ALAD (aminolevulinate dehydratase)
- UFM1 (ubiquitin fold modifier 1)
- EPB41L1 (erythrocyte membrane protein band 4.1 like 1)
- DUSP3 (dual specificity phosphatase 3)
- DSCR4 (Down syndrome critical region 4)
- BOP1 (BOP1 ribosomal biogenesis factor)
- GML (glycosylphosphatidylinositol anchored molecule like)
- LIN7A (lin-7 cell polarity scaffold A)
- CXCR3 (C-X-C motif chemokine receptor 3)
- ABCD1 (ATP binding cassette subfamily D member 1)
- WIPI1 (WD repeat domain, phosphoinositide interacting 1)
- RBM15B (RNA binding motif protein 15B)
- CYP4A11 (cytochrome P450 family 4 subfamily A member 11)
- ANXA11 (annexin A11)
- FBXL15 (F-box and leucine rich repeat protein 15)
- ARFGEF1 (ARF guanine nucleotide exchange factor 1)
- CHRNG (cholinergic receptor nicotinic gamma subunit)
- PGAP4 (post-GPI attachment to proteins GalNAc transferase 4)
- DNAJC2 (DnaJ heat shock protein family (Hsp40) member C2)
- CROCC (ciliary rootlet coiled-coil, rootletin)
- ACTG1 (actin gamma 1)
- BRD4 (bromodomain containing 4)
- ANG (angiogenin)
- AUP1 (AUP1 lipid droplet regulating VLDL assembly factor)
- ALDH7A1 (aldehyde dehydrogenase 7 family member A1)
- ADCY2 (adenylate cyclase 2)
- PPM1D (protein phosphatase, Mg2+/Mn2+ dependent 1D)
- H2BC5 (H2B clustered histone 5)
- ETS2 (ETS proto-oncogene 2, transcription factor)
- ACAT2 (acetyl-CoA acetyltransferase 2)
- CD207 (CD207 molecule)
- LINC00588 (long independently transcribed non-coding RNA 588)
- BACE2 (beta-secretase 2)
- GRN (granulin precursor)
- TSPAN6 (tetraspanin 6)
- ANKRD12 (ankyrin repeat domain 12)
- HEMK1 (HemK methyltransferase 1, mitochondrial release factors N(5)-glutamine)
- CES3 (carboxylesterase 3)
- SLC35F6 (solute carrier family 35 member F6)
- EEF1D (eukaryotic translation elongation factor 1 delta)
- KAT6A (lysine acetyltransferase 6A)
- ADAM5 (ADAM metallopeptidase domain 5 (pseudogene))
- FAM215A (family with sequence similarity 215 member A)
- COASY (Coenzyme A synthase)
- BECN1 (beclin 1)
- ALDH3B1 (aldehyde dehydrogenase 3 family member B1)
- FST (follistatin)
- RXYLT1 (ribitol xylosyltransferase 1)
- ANK1 (ankyrin 1)
- FOS (Fos proto-oncogene, AP-1 transcription factor subunit)
- INPP1 (inositol polyphosphate-1-phosphatase)
- MYL9 (myosin light chain 9)
- BLVRA (biliverdin reductase A)
- PSME2 (proteasome activator subunit 2)
- DRD1 (dopamine receptor D1)
- ABCG1 (ATP binding cassette subfamily G member 1)
- TIMM17B (translocase of inner mitochondrial membrane 17B)
- KHDC4 (KH domain containing 4, pre-mRNA splicing factor)
- EDNRB (endothelin receptor type B)
- PTP4A2 (protein tyrosine phosphatase 4A2)
- CD7 (CD7 molecule)
- APPBP2 (amyloid beta precursor protein binding protein 2)
- CSTF1 (cleavage stimulation factor subunit 1)
- TAX1BP1 (Tax1 binding protein 1)
- BABAM2 (BRISC and BRCA1 A complex member 2)
- DDX19A (DEAD-box helicase 19A)
- BCLAF1 (BCL2 associated transcription factor 1)
- TFDP1 (transcription factor Dp-1)
- HARS1 (histidyl-tRNA synthetase 1)
- TMCO1 (transmembrane and coiled-coil domains 1)
- SATB1 (SATB homeobox 1)
- ADSS2 (adenylosuccinate synthase 2)
- RALA (RAS like proto-oncogene A)
- DOCK6 (dedicator of cytokinesis 6)
- AGK (acylglycerol kinase)
- BLK (BLK proto-oncogene, Src family tyrosine kinase)
- DCPS (decapping enzyme, scavenger)
- NUP93 (nucleoporin 93)
- MIF (macrophage migration inhibitory factor)
- CACNB1 (calcium voltage-gated channel auxiliary subunit beta 1)
- ARRB2 (arrestin beta 2)
- ATP2C1 (ATPase secretory pathway Ca2+ transporting 1)
- PIN1 (peptidylprolyl cis/trans isomerase, NIMA-interacting 1)
- SMARCA4 (SWI/SNF related BAF chromatin remodeling complex subunit ATPase 4)

Set: CPC009 MCF7 24H-BRD-A43640821-10.0
